Organism: Homo sapiens
Source: Enrichr library LINCS L1000 Chem Pert
Set type: genes differentially expressed after treatment with a drug or compound
Resource: https://clue.io/

Up-regulated or higher (91):
GNAQ DNTTIP2 ENPP1 DNASE2 ST3GAL6 AAK1 HLA-DRA RARB RTN3 TCF4 CEP85 CNOT3 GOLGB1 AMIGO2 AOX1 NPAS2 CHCHD7 ZNF839 MYO10 CRB1 DNAJC15 VIPAS39 C6orf62 PLSCR2 APMAP
ZNF821 ZNHIT2 IGSF3 ERVMER34-1 ZNF84 ITCH ATAD2 TBC1D13 PLXND1 MPC2 DCAF10 ALPG CLEC4A GABRP EIF4B VCAM1 CDV3 ECH1 PLEKHH3 MNAT1 PMP22 SLC22A1 ERG28 TMEM230 CCL25
ZNF91 VCAN SERPINB3 SSTR3 ZNF83 ID4 EPOR ECEL1 NUCB2 PNLIPRP2 HMGA2 CAMK2B GJB3 SLC27A3 CCDC91 EPS8 CDC14B ABL1 POU3F2 MTF2 ITGB5 CNOT8 COCH RRN3 ARID1A
ACRV1 SLC38A6 ATP2B2 NPBWR2 DNAJB4 CDK10 STX1A CCHCR1 KLK13 CPNE3 C5 ABAT EPB41L1 NR2F6 RFX1 AFF1

Down-regulated or lower (50):
- LDHC (lactate dehydrogenase C)
- OAT (ornithine aminotransferase)
- NR2E3 (nuclear receptor subfamily 2 group E member 3)
- BICD2 (BICD cargo adaptor 2)
- PTK2B (protein tyrosine kinase 2 beta)
- ACAD8 (acyl-CoA dehydrogenase family member 8)
- ACOT7 (acyl-CoA thioesterase 7)
- EIF5 (eukaryotic translation initiation factor 5)
- CDC25B (cell division cycle 25B)
- PPP1CA (protein phosphatase 1 catalytic subunit alpha)
- DEFB1 (defensin beta 1)
- KLHL20 (kelch like family member 20)
- IDS (iduronate 2-sulfatase)
- HFE (homeostatic iron regulator)
- CARMIL1 (capping protein regulator and myosin 1 linker 1)
- TRAM2 (translocation associated membrane protein 2)
- RNH1 (ribonuclease/angiogenin inhibitor 1)
- FAM50A (family with sequence similarity 50 member A)
- MPZL1 (myelin protein zero like 1)
- ACSL5 (acyl-CoA synthetase long chain family member 5)
- PTMA (prothymosin alpha)
- CYLD (CYLD lysine 63 deubiquitinase)
- KCNMA1 (potassium calcium-activated channel subfamily M alpha 1)
- HEATR1 (HEAT repeat containing 1)
- LIMK1 (LIM domain kinase 1)
- AP3S2 (adaptor related protein complex 3 subunit sigma 2)
- DHRS2 (dehydrogenase/reductase 2)
- CAD (carbamoyl-phosphate synthetase 2, aspartate transcarbamylase, and dihydroorotase)
- SNHG20 (small nucleolar RNA host gene 20)
- ZNF768 (zinc finger protein 768)
- SLCO5A1 (solute carrier organic anion transporter family member 5A1)
- ANXA10 (annexin A10)
- CORO1A (coronin 1A)
- DHDDS (dehydrodolichyl diphosphate synthase subunit)
- COL10A1 (collagen type X alpha 1 chain)
- APOE (apolipoprotein E)
- APOOL (apolipoprotein O like)
- PRR5 (proline rich 5)
- ATP2B1 (ATPase plasma membrane Ca2+ transporting 1)
- SH3BP5 (SH3 domain binding protein 5)
- PPP2R3C (protein phosphatase 2 regulatory subunit B''gamma)
- B4GALT4 (beta-1,4-galactosyltransferase 4)
- PATZ1 (POZ/BTB and AT hook containing zinc finger 1)
- GTF3C2 (general transcription factor IIIC subunit 2)
- NTRK2 (neurotrophic receptor tyrosine kinase 2)
- ALG8 (ALG8 alpha-1,3-glucosyltransferase)
- NPR1 (natriuretic peptide receptor 1)
- ISL1 (ISL LIM homeobox 1)
- CTSE (cathepsin E)
- DICER1 (dicer 1, ribonuclease III)

Gene set: CPC006 HEC108 6H-tyrphostin ag 1478-56.78
